Gene list: CPC013 HEPG2 6H-hy-11009-10.0
Species: Homo sapiens
Database: Enrichr library LINCS L1000 Chem Pert
Set type: genes differentially expressed after treatment with a drug or compound
Resource: https://clue.io/

Up-regulated or higher (62):
- LOC100508797
- AHCYL2 (adenosylhomocysteinase like 2)
- CLOCK (clock circadian regulator)
- IER3IP1 (immediate early response 3 interacting protein 1)
- HAX1 (HCLS1 associated protein X-1)
- MYO1F (myosin IF)
- KARS1 (lysyl-tRNA synthetase 1)
- LOX (lysyl oxidase)
- NR0B1 (nuclear receptor subfamily 0 group B member 1)
- ANK2 (ankyrin 2)
- DNASE2 (deoxyribonuclease 2, lysosomal)
- PMS2P3 (PMS1 homolog 2, mismatch repair system component pseudogene 3)
- DIMT1 (DIM1 rRNA methyltransferase and ribosome maturation factor)
- IGSF3 (immunoglobulin superfamily member 3)
- NUBP2 (NUBP iron-sulfur cluster assembly factor 2, cytosolic)
- ASMT (acetylserotonin O-methyltransferase)
- IFI44 (interferon induced protein 44)
- ANAPC5 (anaphase promoting complex subunit 5)
- UCP3 (uncoupling protein 3)
- CHRNA2 (cholinergic receptor nicotinic alpha 2 subunit)
- CUL5 (cullin 5)
- HBB (hemoglobin subunit beta)
- NRP1 (neuropilin 1)
- SGF29 (SAGA complex associated factor 29)
- TGFB2 (transforming growth factor beta 2)
- CASP10 (caspase 10)
- ACTG1 (actin gamma 1)
- IGF2R (insulin like growth factor 2 receptor)
- PPP1R7 (protein phosphatase 1 regulatory subunit 7)
- WWC2 (WW and C2 domain containing 2)
- COCH (cochlin)
- RNF34 (ring finger protein 34)
- ALPG (alkaline phosphatase, germ cell)
- DPT (dermatopontin)
- AKAP13 (A-kinase anchoring protein 13)
- CD55 (CD55 molecule (Cromer blood group))
- MSX1 (msh homeobox 1)
- ATP6V0E1 (ATPase H+ transporting V0 subunit e1)
- CAPRIN2 (caprin family member 2)
- ITGA8 (integrin subunit alpha 8)
- MAPRE3 (microtubule associated protein RP/EB family member 3)
- TANK (TRAF family member associated NFKB activator)
- LMO4 (LIM domain only 4)
- GABRP (gamma-aminobutyric acid type A receptor subunit pi)
- PNOC (prepronociceptin)
- ALMS1 (ALMS1 centrosome and basal body associated protein)
- IL15 (interleukin 15)
- CIB2 (calcium and integrin binding family member 2)
- HNRNPA3 (heterogeneous nuclear ribonucleoprotein A3)
- KAZALD1 (Kazal type serine peptidase inhibitor domain 1)
- EHD1 (EH domain containing 1)
- H2AJ (H2A.J histone)
- ATXN2L (ataxin 2 like)
- AURKA (aurora kinase A)
- KCNJ12 (potassium inwardly rectifying channel subfamily J member 12)
- NTRK2 (neurotrophic receptor tyrosine kinase 2)
- INVS (inversin)
- COPZ1 (coat protein complex I subunit zeta 1)
- CYP2A6 (cytochrome P450 family 2 subfamily A member 6)
- CENPN (centromere protein N)
- APOA1 (apolipoprotein A1)
- RRN3 (RNA polymerase I transcription factor RRN3)

Down-regulated or lower (83):
- JMJD6 (jumonji domain containing 6, arginine demethylase and lysine hydroxylase)
- RAB3GAP1 (RAB3 GTPase activating protein catalytic subunit 1)
- EIF4E2 (eukaryotic translation initiation factor 4E family member 2)
- CARMIL1 (capping protein regulator and myosin 1 linker 1)
- SOX11 (SRY-box transcription factor 11)
- ENTREP3 (endosomal transmembrane epsin interactor 3)
- EED (embryonic ectoderm development)
- COPZ2 (coat protein complex I subunit zeta 2)
- TMEM97 (transmembrane protein 97)
- CA4 (carbonic anhydrase 4)
- GUCA1A (guanylate cyclase activator 1A)
- GTF2E2 (general transcription factor IIE subunit 2)
- DNALI1 (dynein axonemal light intermediate chain 1)
- DAXX (death domain associated protein)
- AOX1 (aldehyde oxidase 1)
- HDAC6 (histone deacetylase 6)
- CHD7 (chromodomain helicase DNA binding protein 7)
- ATG9A (autophagy related 9A)
- BRD3OS (BRD3 opposite strand)
- CASP3 (caspase 3)
- RGS10 (regulator of G protein signaling 10)
- RPL18 (ribosomal protein L18)
- DAG1 (dystroglycan 1)
- COIL (coilin)
- ABCF1 (ATP binding cassette subfamily F member 1)
- HEG1 (heart development protein with EGF like domains 1)
- AP3S2 (adaptor related protein complex 3 subunit sigma 2)
- FTSJ1 (FtsJ RNA 2'-O-methyltransferase 1)
- BMS1 (BMS1 ribosome biogenesis factor)
- CADM4 (cell adhesion molecule 4)
- DNAJC1 (DnaJ heat shock protein family (Hsp40) member C1)
- ACAA1 (acetyl-CoA acyltransferase 1)
- FOXC2 (forkhead box C2)
- DMAC2L (distal membrane arm assembly component 2 like)
- HFE (homeostatic iron regulator)
- JPT2 (Jupiter microtubule associated homolog 2)
- PSMD2 (proteasome 26S subunit ubiquitin receptor, non-ATPase 2)
- MNAT1 (MNAT1 component of CDK activating kinase)
- BBX (BBX high mobility group box domain containing)
- SYNGR3 (synaptogyrin 3)
- ARL1 (ARF like GTPase 1)
- ADGRE3 (adhesion G protein-coupled receptor E3)
- ARID5B (AT-rich interaction domain 5B)
- FBXL12 (F-box and leucine rich repeat protein 12)
- CSGALNACT2 (chondroitin sulfate N-acetylgalactosaminyltransferase 2)
- BMP15 (bone morphogenetic protein 15)
- PSIP1 (PC4 and SRSF1 interacting protein 1)
- CCL5 (C-C motif chemokine ligand 5)
- CTRL (chymotrypsin like)
- ATP8B4 (ATPase phospholipid transporting 8B4 (putative))
- OXA1L (OXA1L mitochondrial inner membrane insertase)
- FKSG49 (hepatocellular carcinoma-associated antigen HCA25b)
- CDH3 (cadherin 3)
- AOAH (acyloxyacyl hydrolase)
- SPAG7 (sperm associated antigen 7)
- CORO1A (coronin 1A)
- SMNDC1 (survival motor neuron domain containing 1)
- DKC1 (dyskerin pseudouridine synthase 1)
- APOE (apolipoprotein E)
- ZNF586 (zinc finger protein 586)
- GRIN1 (glutamate ionotropic receptor NMDA type subunit 1)
- BAD (BCL2 associated agonist of cell death)
- CELF3 (CUGBP Elav-like family member 3)
- HIF1AN (hypoxia inducible factor 1 subunit alpha inhibitor)
- CTF1 (cardiotrophin 1)
- ENOPH1 (enolase-phosphatase 1)
- ANK1 (ankyrin 1)
- CAV1 (caveolin 1)
- NNT (nicotinamide nucleotide transhydrogenase)
- SH3BP5 (SH3 domain binding protein 5)
- KLHL21 (kelch like family member 21)
- COL10A1 (collagen type X alpha 1 chain)
- SKIC2 (SKI2 subunit of superkiller complex)
- JADE2 (jade family PHD finger 2)
- HLA-C (major histocompatibility complex, class I, C)
- CENPC (centromere protein C)
- ICAM3 (intercellular adhesion molecule 3)
- STAT5B (signal transducer and activator of transcription 5B)
- EML3 (EMAP like 3)
- ADH5 (alcohol dehydrogenase 5 (class III), chi polypeptide)
- DR1 (down-regulator of transcription 1)
- HROB (homologous recombination factor with OB-fold)
- IGFBP1 (insulin like growth factor binding protein 1)
